# LJP008 HT29 24H-dasatinib-0.37

Organism: Homo sapiens
Source: Enrichr library LINCS L1000 Chem Pert
Set type: genes differentially expressed after treatment with a drug or compound
Resource: https://clue.io/

Up-regulated or higher (59):
ACBD3, ANKRD28, ATP2B1, ATP2B4, BAD, BBX, BCL11A, BMP4, CD24, CDH3, CRIP1, CXCR4, CYBA, DACH1, DAPK1, DDX17, DDX3Y, DEFB1, EFHD1, ENO1, ERBB3, FOXO4, FXYD2, GALNT14, GDPD5,
GNAI1, GOLPH3L, HADHA, HS2ST1, IDH2, IDS, INAVA, KBTBD11, LGMN, LOC728855, LYZ, MAOB, MARCKS, NCAM1, PAPSS1, PBLD, PDZK1IP1, PXMP2, RARRES1, REG1A, RNASE1, RPS4Y1, RRAGD, SDCBP, SLC25A14,
SLC3A1, SOX4, SST, SYNE2, TOX, TOX3, TSPAN8, VAT1, WDTC1

Down-regulated or lower (34):
EIF1AX, LRIG1, PHLDA1, AZGP1, GJA1, DMAC2L, EZH2, CDK14, GPRC5A, MYOF, SCGB2A2, GRWD1, WNT5A, NEBL, XIST, JMJD6, FIS1, NPM1, EFEMP1, TCL1A, YAP1, RGCC, ASNS, TARBP1, STK17A,
BTG3, ELP1, NPTX2, CXCL2, CDK2, KRT15, STC2, SCUBE2, SPINK2
